CPC003 HCC515 24H-pq 401-10.0
Homo sapiens, Enrichr library LINCS L1000 Chem Pert

Set type: genes differentially expressed after treatment with a drug or compound
Resource: https://clue.io/

Up-regulated or higher (78):
ARHGEF3 ATP2B3 ATP6V0E1 FBXO24 TCP11L1 COPS7B MGRN1 ARHGAP19 ARIH1 MAGI2 ASPN TMEM161A DBH DBI MYCBP2 PCNA CREB1 JPT2 FOXM1 CBLL1 TAX1BP1 INTS9 CYP2E1 HLF GJB3
NOTCH1 XRCC4 GNAI3 CBX3 FOXI1 MSX1 ATP6V0C CRTAP FBXO9 CCDC25 BAG3 PMP22 NPBWR2 MAPKBP1 ADCY2 OR10J1 CDH3 MRM2 BIRC3 CGA EI24 SMC1A GRID2 DUSP3 ATP5PO
MAPK1IP1L ALOX5AP DGCR6L PTPRO MLNR LY75 CCDC91 TBC1D1 CCKAR TRBV10-2 STAMBP TJAP1 XK MARS1 DDX4 ANXA2P2 GJD2 AOX1 ABCB6 ANXA2P1 CDC14B BMP10 KCNQ2 ASRGL1 C2CD5
CYLD HDGFL3 EPS8L1

Down-regulated or lower (59):
- ABHD2 (abhydrolase domain containing 2, acylglycerol lipase)
- ABHD5 (abhydrolase domain containing 5, lysophosphatidic acid acyltransferase)
- ADCK2 (aarF domain containing kinase 2)
- ADCY2 (adenylate cyclase 2)
- AGGF1 (angiogenic factor with G-patch and FHA domains 1)
- AMH (anti-Mullerian hormone)
- ANO2 (anoctamin 2)
- APOA1 (apolipoprotein A1)
- ARHGAP15 (Rho GTPase activating protein 15)
- ATG9A (autophagy related 9A)
- ATP6V1D (ATPase H+ transporting V1 subunit D)
- BACH1 (BTB domain and CNC homolog 1)
- BCAT1 (branched chain amino acid transaminase 1)
- BCL2 (BCL2 apoptosis regulator)
- BOP1 (BOP1 ribosomal biogenesis factor)
- BRAP (BRCA1 associated protein)
- BTN3A1 (butyrophilin subfamily 3 member A1)
- CACNA1I (calcium voltage-gated channel subunit alpha1 I)
- CACNG2 (calcium voltage-gated channel auxiliary subunit gamma 2)
- CALU (calumenin)
- CASP2 (caspase 2)
- CDKL5 (cyclin dependent kinase like 5)
- CDKN1C (cyclin dependent kinase inhibitor 1C)
- CHST3 (carbohydrate sulfotransferase 3)
- CLDN7 (claudin 7)
- CORO1A (coronin 1A)
- CSN2 (casein beta)
- DDX19A (DEAD-box helicase 19A)
- DLEC1 (DLEC1 cilia and flagella associated protein)
- EED (embryonic ectoderm development)
- EGFR (epidermal growth factor receptor)
- FAM215A (family with sequence similarity 215 member A)
- GABRA4 (gamma-aminobutyric acid type A receptor subunit alpha4)
- GMIP (GEM interacting protein)
- GRAMD1C (GRAM domain containing 1C)
- GTPBP4 (GTP binding protein 4)
- GUCY1A2 (guanylate cyclase 1 soluble subunit alpha 2)
- GZMK (granzyme K)
- HHEX (hematopoietically expressed homeobox)
- HROB (homologous recombination factor with OB-fold)
- IFNA2 (interferon alpha 2)
- IGFBP1 (insulin like growth factor binding protein 1)
- IGFBP2 (insulin like growth factor binding protein 2)
- IL1B (interleukin 1 beta)
- JMJD6 (jumonji domain containing 6, arginine demethylase and lysine hydroxylase)
- NFATC3 (nuclear factor of activated T cells 3)
- NFX1 (nuclear transcription factor, X-box binding 1)
- NOS3 (nitric oxide synthase 3)
- OXCT1 (3-oxoacid CoA-transferase 1)
- PPWD1 (peptidylprolyl isomerase domain and WD repeat containing 1)
- PTGDR2 (prostaglandin D2 receptor 2)
- PTPRC (protein tyrosine phosphatase receptor type C)
- RAB27A (RAB27A, member RAS oncogene family)
- RPN1 (ribophorin I)
- SLC22A1 (solute carrier family 22 member 1)
- SLC38A7 (solute carrier family 38 member 7)
- SNAPC3 (small nuclear RNA activating complex polypeptide 3)
- STAT5B (signal transducer and activator of transcription 5B)
- YJU2 (YJU2 splicing factor homolog)
